BRD-K47620421
Homo sapiens, Harmonizome dataset LINCS L1000 CMAP Chemical Perturbation Consensus Signatures

Set type: small molecule perturbation
Association: gene-small molecule associations by differential expression of gene following small molecule perturbation
Measurement: gene expression by L1000 assay

Increased expression (212):
KCTD9 ZDHHC17 PIGH CRYGB PHLPP2 SDF2 GFPT2 SLC30A10 STX12 EXOG TDG COQ3 GMFB ZC3H14 KLK13 LEPROT CHMP2B SLC19A3 STX2 HS2ST1 KLHL7 MOB1A SLC19A2 CCL13 GAA
CENPN KIN TRIM33 KLHL36 FER ADRA2A TNXB SLC7A6 CD209 PHEX CHPT1 CCL2 BLVRA CRLF3 TWF1 TMEM106C GABARAPL2 EFCAB11 DCLRE1B SFRP5 SLC26A2 RXYLT1 DUSP14 SNRPB AACS
UAP1 ETNK1 CMC2 GAS7 MBIP KCNK10 EOLA2 MATN2 EDN3 CTSC EBF2 MEAF6 ARL1 ECI2 CENPQ PEX3 PHYH TBK1 SGPP1 NEK7 H2BC13 ARL14 MTR PDCD6IP CNR2
ORMDL2 YIPF6 PDPN AHI1 RMDN3 FERRY3 ZNF451 TNMD GALNT12 TMPRSS11D KLK12 PLD1 SLC25A3 KIF23 UNC50 WWOX RADX MAN2B1 ISG20 LINS1 SLC35F5 COX4I1 BTNL3 VAMP7 SPX
ANXA13 IMPA1 ALDOC FASTKD5 MCTS1 SIAH1 SPC25 SCML2 GCG SNX10 HCCS IDH3A PRPF18 C1GALT1C1 PRPS1 DNAJC8 GPC3 YTHDC2 FOLR2 DHRS7 AKTIP CRYBB1 ANKRD1 CDHR2 CDCA4
CREM RBBP7 LYVE1 PLCL2 ZG16 ATP6V0A2 VDAC2 SIVA1 IDH3G USP15 NRAS VSIG4 HCFC2 BCCIP CCNJ FCF1 CIB2 MIS12 BPNT2 GCC2 OXSM EIF5A2 SLC25A46 RARRES1 NAE1
IL21R MYO9A C1QB RPL15 TAX1BP1 TMPRSS2 KCNK13 C1QA TCEAL1 RRP15 QTMAN LAGE3 ITGA9 MEP1B ACADS APOO EOLA1 ATOX1 SI TMEM168 CORO1C SSR4 TM2D3 BCO1 EBLN2
ARHGAP19 INTS14 AGA CCDC59 IL1R2 DCSTAMP CGRRF1 LAMTOR5 OR2F2 RNF8 LEMD3 MEP1A MARCHF3 NANS PWP1 MLX CREG1 ABAT TDRD1 RHEBP1 ZNF510 SEPTIN7 CYP2A13 BBS4 DDX50
ZSCAN5A GPN3 IBSP CMKLR1 SKIC8 ZNF37BP MFN1 RETREG1 CYP19A1 EIF4A3 TMED2 ASTE1

Decreased expression (220):
NCAPD2, SEMA3F, FBXL18, FTCD, ISG20L2, ITGA8, CBR1, PPID, ALDH1L1, TASL, ATP8B1, RFC2, KIF3B, ZKSCAN1, XAF1, ZNF544, ALPK1, EHBP1L1, THAP4, PRR11, THOP1, SOCS2, CAPN1, PERP, CX3CR1,
ZNF611, ZNF160, TARS2, SMARCD2, SAC3D1, HSP90B2P, EHD3, TRIP6, ASMTL, TPM2, FBXW12, RIPK4, SPN, IFT22, DEAF1, SH2B2, IFT140, PODXL, SH3BP4, PIGQ, KCNA3, QRSL1, CD207, CHST15, THY1,
LRRC47, HIP1, SDC1, LRRC8D, BTBD2, RGP1, CCDC85B, FTH1, ANP32E, PEA15, MSL2, OBSL1, TRIM16, GTF2H3, GALNT14, DSP, EPN3, RPH3A, ANKMY1, KEAP1, TMEM63A, NOC2L, CLASP1, STK25, IFIT3,
HSF1, NUAK1, RIC8A, FAT2, RAB26, CCDC30, PKD1, CPSF7, CDC42EP3, ATF7IP, GUSBP3, ITGB5, DKK3, CASP1, IFNB1, DGKZ, LRPAP1, PPP1R26, LENEP, ERBB4, FANCG, AGL, IER5, S100A8, PTPRT,
SART1, CHD3, BANF1, GOLGA2, TP53, PSG5, RCAN2, WDR18, ARHGEF17, VPS51, JAG2, SIRPB1, JCAD, GDF3, KIAA0930, YWHAE, CACNA1A, ZNF408, TMEM80, DTNB, DAPP1, SERPINF2, ARHGAP35, KIT, SIPA1,
NEUROD2, ADGRE3, NBPF10, CELSR2, TMEM47, PSG6, ITGAL, CDIP1, DCAF7, CSNK1G2, MUC16, CDR2L, GATA2, TLE5, DNAH7, MRPL28, WNT5B, ZNF264, USP14, KCND3, CTNND1, SLC7A11, MAP3K11, IFNA6, PCDH17,
POU5F1B, PAQR4, ZNF665, F2R, DCAF16, PRSS23, SCD5, CELSR1, ARHGAP1, DIP2A, MN1, KRT5, ADGRA2, INPPL1, RIMBP2, IFITM3, HPN, ZNF74, RAB3D, NOTCH1, CFAP74, E4F1, UBXN7, CDK14, LIG1,
ITGAX, PLPPR4, IQCE, ZNF623, PTPA, MUS81, C2CD3, SPOUT1, SMG1, NACC2, RFPL2, GPX1, DOHH, UBTF, RAB3B, MEN1, NR2F1, SF3B2, POLR2E, IGF2BP1, ORAI2, EXTL3, CYP1A2, DEPTOR, MTAP,
GJA1, TFAP2A, MET, HAUS2, PHACTR1, AMT, METRN, POU2AF1, NSD1, SH2D3C, MRPS34, TNK2, STK16, KLC2, CIZ1, CTBP1, ESRP2, NCDN, PAX8, PKP4
